# CPC017 HEPG2 6H-thm-i-94-10.0

Organism: Homo sapiens
Source: Enrichr library LINCS L1000 Chem Pert
Set type: genes differentially expressed after treatment with a drug or compound
Resource: https://clue.io/

Up-regulated or higher (110):
- HTR5A (5-hydroxytryptamine receptor 5A)
- ALDH7A1 (aldehyde dehydrogenase 7 family member A1)
- MAP3K4 (mitogen-activated protein kinase kinase kinase 4)
- NFATC3 (nuclear factor of activated T cells 3)
- FBXO24 (F-box protein 24)
- CCDC92 (coiled-coil domain containing 92)
- DGCR8 (DGCR8 microprocessor complex subunit)
- PRPF18 (pre-mRNA processing factor 18)
- ALPG (alkaline phosphatase, germ cell)
- DAPK1 (death associated protein kinase 1)
- KRIT1 (KRIT1 ankyrin repeat containing)
- ETV2 (ETS variant transcription factor 2)
- HERC6 (HECT and RLD domain containing E3 ubiquitin protein ligase family member 6)
- DDX19A (DEAD-box helicase 19A)
- ARPP19 (cAMP regulated phosphoprotein 19)
- BAP1 (BRCA1 associated deubiquitinase 1)
- ZNF783 (zinc finger protein 783)
- CUL3 (cullin 3)
- DLGAP1 (DLG associated protein 1)
- DST (dystonin)
- ZNF862 (zinc finger protein 862)
- ARHGAP28 (Rho GTPase activating protein 28)
- PIMREG (PICALM interacting mitotic regulator)
- EGFR (epidermal growth factor receptor)
- ATP2B2 (ATPase plasma membrane Ca2+ transporting 2)
- ELP4 (elongator acetyltransferase complex subunit 4)
- AGPAT1 (1-acylglycerol-3-phosphate O-acyltransferase 1)
- BIRC2 (baculoviral IAP repeat containing 2)
- CCNA2 (cyclin A2)
- PSMD9 (proteasome 26S subunit, non-ATPase 9)
- DUSP7 (dual specificity phosphatase 7)
- NCAPD2 (non-SMC condensin I complex subunit D2)
- CIB2 (calcium and integrin binding family member 2)
- LAMA3 (laminin subunit alpha 3)
- ITSN1 (intersectin 1)
- COL18A1 (collagen type XVIII alpha 1 chain)
- RSU1 (Ras suppressor protein 1)
- DICER1 (dicer 1, ribonuclease III)
- ZNF586 (zinc finger protein 586)
- GHR (growth hormone receptor)
- ALAS1 (5'-aminolevulinate synthase 1)
- ARID1A (AT-rich interaction domain 1A)
- ZNHIT2 (zinc finger HIT-type containing 2)
- ALDH9A1 (aldehyde dehydrogenase 9 family member A1)
- CHMP6 (charged multivesicular body protein 6)
- H2AX (H2A.X variant histone)
- MELK (maternal embryonic leucine zipper kinase)
- CA4 (carbonic anhydrase 4)
- HMBS (hydroxymethylbilane synthase)
- ATXN2L (ataxin 2 like)
- CCKBR (cholecystokinin B receptor)
- HADHA (hydroxyacyl-CoA dehydrogenase trifunctional multienzyme complex subunit alpha)
- C5 (complement C5)
- ZNF629 (zinc finger protein 629)
- FRS2 (fibroblast growth factor receptor substrate 2)
- GOLGA2 (golgin A2)
- GRN (granulin precursor)
- APBA1 (amyloid beta precursor protein binding family A member 1)
- PRDM16 (PR/SET domain 16)
- FOSL2 (FOS like 2, AP-1 transcription factor subunit)
- RAB3GAP2 (RAB3 GTPase activating non-catalytic protein subunit 2)
- APBB2 (amyloid beta precursor protein binding family B member 2)
- CEP72 (centrosomal protein 72)
- CCNA1 (cyclin A1)
- CREG1 (cellular repressor of E1A stimulated genes 1)
- ATP6V1G1 (ATPase H+ transporting V1 subunit G1)
- CREBL2 (cAMP responsive element binding protein like 2)
- GTF2H3 (general transcription factor IIH subunit 3)
- AKAP1 (A-kinase anchoring protein 1)
- CA12 (carbonic anhydrase 12)
- WWC2 (WW and C2 domain containing 2)
- CD4 (CD4 molecule)
- C1orf35 (chromosome 1 open reading frame 35)
- CDK13 (cyclin dependent kinase 13)
- CDS2 (CDP-diacylglycerol synthase 2)
- BEST2 (bestrophin 2)
- CEBPB (CCAAT enhancer binding protein beta)
- DNAH3 (dynein axonemal heavy chain 3)
- FOXO4 (forkhead box O4)
- LSM14A (LSM14A mRNA processing body assembly factor)
- HSP90AA1 (heat shock protein 90 alpha family class A member 1)
- APOE (apolipoprotein E)
- ALAD (aminolevulinate dehydratase)
- FST (follistatin)
- XRCC4 (X-ray repair cross complementing 4)
- DYNC1LI1 (dynein cytoplasmic 1 light intermediate chain 1)
- PLPBP (pyridoxal phosphate binding protein)
- TEDC2 (tubulin epsilon and delta complex 2)
- PLS1 (plastin 1)
- TCF20 (transcription factor 20)
- PAGR1 (PAXIP1 associated glutamate rich protein 1)
- CORO1A (coronin 1A)
- CCNJL (cyclin J like)
- CCND2 (cyclin D2)
- ISOC1 (isochorismatase domain containing 1)
- MKNK1 (MAPK interacting serine/threonine kinase 1)
- BNIP3 (BCL2 interacting protein 3)
- EHD1 (EH domain containing 1)
- ARHGAP35 (Rho GTPase activating protein 35)
- COL1A1 (collagen type I alpha 1 chain)
- NPY (neuropeptide Y)
- CCDC144A (coiled-coil domain containing 144A)
- CHRNA2 (cholinergic receptor nicotinic alpha 2 subunit)
- ZNF91 (zinc finger protein 91)
- CRH (corticotropin releasing hormone)
- BAX (BCL2 associated X, apoptosis regulator)
- DHX32 (DEAH-box helicase 32 (putative))
- CLEC16A (C-type lectin domain containing 16A)
- GNAQ (G protein subunit alpha q)
- TM9SF3 (transmembrane 9 superfamily member 3)

Down-regulated or lower (103):
- OR10J1 (olfactory receptor family 10 subfamily J member 1)
- CDHR1 (cadherin related family member 1)
- ATP2B4 (ATPase plasma membrane Ca2+ transporting 4)
- CNPY2 (canopy FGF signaling regulator 2)
- NUSAP1 (nucleolar and spindle associated protein 1)
- P3H2 (prolyl 3-hydroxylase 2)
- CDC14B (cell division cycle 14B)
- APOA1 (apolipoprotein A1)
- ARHGAP25 (Rho GTPase activating protein 25)
- CD81 (CD81 molecule)
- CDK5RAP3 (CDK5 regulatory subunit associated protein 3)
- CSPG5 (chondroitin sulfate proteoglycan 5)
- ERLIN1 (ER lipid raft associated 1)
- CUL9 (cullin 9)
- PREPL (prolyl endopeptidase like)
- LMO4 (LIM domain only 4)
- ANKRD12 (ankyrin repeat domain 12)
- APEH (acylaminoacyl-peptide hydrolase)
- TMEM161A (transmembrane protein 161A)
- ENPP1 (ectonucleotide pyrophosphatase/phosphodiesterase 1)
- ARHGEF7 (Rho guanine nucleotide exchange factor 7)
- STAT5B (signal transducer and activator of transcription 5B)
- CHD3 (chromodomain helicase DNA binding protein 3)
- BMP4 (bone morphogenetic protein 4)
- AKAP9 (A-kinase anchoring protein 9)
- CLIP1 (CAP-Gly domain containing linker protein 1)
- METRN (meteorin, glial cell differentiation regulator)
- TMCO1 (transmembrane and coiled-coil domains 1)
- PUM2 (pumilio RNA binding family member 2)
- SPAG7 (sperm associated antigen 7)
- NIPSNAP1 (nipsnap homolog 1)
- ATP2C1 (ATPase secretory pathway Ca2+ transporting 1)
- FAM149B1 (family with sequence similarity 149 member B1)
- ALX3 (ALX homeobox 3)
- ARL2BP (ARF like GTPase 2 binding protein)
- CASKIN2 (CASK interacting protein 2)
- COIL (coilin)
- MISP (mitotic spindle positioning)
- ABCA5 (ATP binding cassette subfamily A member 5)
- CCNC (cyclin C)
- KAZN (kazrin, periplakin interacting protein)
- CACNB1 (calcium voltage-gated channel auxiliary subunit beta 1)
- CLN3 (CLN3 lysosomal/endosomal transmembrane protein, battenin)
- ALMS1 (ALMS1 centrosome and basal body associated protein)
- DMP1 (dentin matrix acidic phosphoprotein 1)
- COPS2 (COP9 signalosome subunit 2)
- FHL1 (four and a half LIM domains 1)
- ERGIC3 (ERGIC and golgi 3)
- EBP (EBP cholestenol delta-isomerase)
- CRB1 (crumbs cell polarity complex component 1)
- APC2 (APC regulator of Wnt signaling pathway 2)
- DNAJC4 (DnaJ heat shock protein family (Hsp40) member C4)
- CASP3 (caspase 3)
- USP14 (ubiquitin specific peptidase 14)
- ITGA8 (integrin subunit alpha 8)
- KIAA0509
- LAG3 (lymphocyte activating 3)
- GFAP (glial fibrillary acidic protein)
- BNC2 (basonuclin zinc finger protein 2)
- CD47 (CD47 molecule)
- ADM (adrenomedullin)
- B3GALT1 (beta-1,3-galactosyltransferase 1)
- BMP1 (bone morphogenetic protein 1)
- SH3BP5 (SH3 domain binding protein 5)
- KREMEN2 (kringle containing transmembrane protein 2)
- DAXX (death domain associated protein)
- EP300 (EP300 lysine acetyltransferase)
- SGF29 (SAGA complex associated factor 29)
- DDX3X (DEAD-box helicase 3 X-linked)
- DOCK6 (dedicator of cytokinesis 6)
- WNT6 (Wnt family member 6)
- SPAG1 (sperm associated antigen 1)
- BBIP1 (BBSome interacting protein 1)
- CACNA1I (calcium voltage-gated channel subunit alpha1 I)
- BAHCC1 (BAH domain and coiled-coil containing 1)
- TOP2A (DNA topoisomerase II alpha)
- JMJD6 (jumonji domain containing 6, arginine demethylase and lysine hydroxylase)
- DPYSL4 (dihydropyrimidinase like 4)
- HFE (homeostatic iron regulator)
- ACTN4 (actinin alpha 4)
- CEBPE (CCAAT enhancer binding protein epsilon)
- PSMB1 (proteasome 20S subunit beta 1)
- CAMK2B (calcium/calmodulin dependent protein kinase II beta)
- CBFA2T2 (CBFA2/RUNX1 partner transcriptional co-repressor 2)
- RFX5 (regulatory factor X5)
- TMEM258 (transmembrane protein 258)
- CPSF7 (cleavage and polyadenylation specific factor 7)
- APMAP (adipocyte plasma membrane associated protein)
- FKBP14 (FKBP prolyl isomerase 14)
- CETN2 (centrin 2)
- GHITM (growth hormone inducible transmembrane protein)
- ARID5B (AT-rich interaction domain 5B)
- KCTD5 (potassium channel tetramerization domain containing 5)
- ADAMTS8 (ADAM metallopeptidase with thrombospondin type 1 motif 8)
- DMAC2L (distal membrane arm assembly component 2 like)
- EIF2B3 (eukaryotic translation initiation factor 2B subunit gamma)
- KCNA6 (potassium voltage-gated channel subfamily A member 6)
- GPAA1 (glycosylphosphatidylinositol anchor attachment 1)
- UBE3C (ubiquitin protein ligase E3C)
- APOC4 (apolipoprotein C4)
- JADE2 (jade family PHD finger 2)
- H3C11 (H3 clustered histone 11)
- ATG3 (autophagy related 3)
